# LGR4

Organism: Homo sapiens
Source: Harmonizome dataset LINCS L1000 CMAP CRISPR Knockout Consensus Signatures
Set type: gene perturbation
Association: gene-gene associations by differential expression of gene A following perturbation of gene B
Measurement: gene expression by L1000 assay

leucine-rich repeat containing G protein-coupled receptor 4. G protein-coupled receptors (GPCRs) play key roles in a variety of physiologic functions. Members of the leucine-rich GPCR (LGR) family, such as GPR48, have multiple N-terminal leucine-rich repeats (LRRs) and a 7-transmembrane domain (Weng et al., 2008 [PubMed 18424556]).[supplied by OMIM, Aug 2008] (NCBI Entrez Gene Database, 55366)

Increased expression (250):
SSBP2, XIC, IFI27, PROM1, SRPX, ISG15, TUBB2B, EFEMP1, PEG3, SYNGR3, MGLL, TGFBR2, OPHN1, CXCL12, IFI44L, MCL1, IFI16, TGFBR3, EGR1, EGR2, MT1X, DLK1, RHOBTB3, MATN2, AKAP12,
MT2A, PTGER4, TFPI, SOBP, MT1H, DMD, OXTR, NFATC3, MT1E, S100P, PNMA2, NEFH, FCGBP, MGP, ABCA8, C7, TIMM22, STOM, FABP4, ZMAT3, RET, MX1, LCP1, MAL, ITIH5,
OGN, TUBB2A, FHL1, HOMER1, RGCC, MAOB, EEF1A2, MT1HL1, RBMS1, AKR1B10, ADGRL2, FGFR1, IGF2BP3, HSPA1A, LGALS3BP, ERAP2, ANK2, CDH3, CYP4B1, PTPRN2, TAC1, HSPB8, IL6ST, CAV2, TFPI2,
CHI3L2, PTCH1, FGF13, SCD5, AQP1, AOX1, PCDH9, XPO7, CAV1, CDKN1A, CXCL8, MYBPC1, ASAP1, DEFB1, ITM2A, ATP1A2, MT1G, THBD, ADH1B, ID3, MKNK2, PHLDA1, DKK1, TRIM22, VWF,
BST2, CYP1A1, NT5E, SYNM, ABAT, TMCC1, ATF3, MT1F, REEP1, PTHLH, LAMA4, ASS1, PBX3, C14orf132, NOLC1, PRKCA, TNFSF10, UCHL1, AREG, S100B, RNASET2, PADI2, EDN3, RNF167, SLC6A14,
CRYBG1, L1CAM, NES, RFTN1, FOXO1, OSMR, TCF7, TSPAN8, PRKCQ, FABP5, FERMT2, SLC4A4, PLLP, IFIT1, TXNIP, CAVIN2, FLRT3, SGCE, TENT5A, GAP43, ZC3HAV1, PGCKA1, PALMD, CX3CL1, TMEM255A,
ID1, BCAS1, NRIP3, DDR2, PPARG, BCAT1, SFRP1, CH25H, RPS6KA2, MEG3, PDE8B, PKIA, PSMD4, ADAMTS5, MPPED2, NR2F2, PEG10, ARG2, MEN1, SP110, MAOA, CRABP1, CANX, TM9SF3, SLC12A2,
PDZD2, LEPR, SPTBN1, GPX3, CLIC5, G0S2, MEOX2, RTN1, MVP, IFIT3, SP100, GABARAPL1, SV2C, CFI, BDH2, GABRE, ATP1A1, NAP1L1, DIRAS3, TOX, ERGIC3, PRRG1, GABRP, ERAP1, PLAG1,
RRAS2, VCL, SRPX2, COLEC11, PPP1R16B, SLC35G2, CNTN1, RBM34, C1orf56, SLC5A6, USP9X, SERPINA3, NEFM, ABCG2, B2M, BAG3, STMN2, PLSCR4, TMEM100, IGFBP5, MME, NFIB, CX3CR1, FMO2, DDX11,
GOLGA8H, NPIPB3, DLG5, LAMB1, KCNJ16, GYPC, ADGRG2, FYCO1, ABCA1, SNHG32, TIMP1, NIBAN1, TCIM, NRCAM, ELK4, TRPS1, HSPA5, DMTF1, HHEX, CXCL2, DOK5, PLP1, THSD7A, ALDH7A1, GNA13

Decreased expression (249):
RPS4Y1, MAP7, TPSAB1, TMEM158, PAK1, ZDHHC6, COMP, LRRC15, JCHAIN, EIF1AY, CPB1, INHBA, THAP12, MICAL2, CPA3, CD9, ASPN, CCDC92, RAPSN, COL11A1, GALNT1, KDM5D, COL10A1, LTF, ZBTB18,
MAD2L1, CRIP1, S100A2, PLXNC1, ODC1, SULF1, LGALS2, THY1, CRYM, GPNMB, VCAM1, PERP, TGFB3, NTS, CDK2AP1, PPP3CA, DDAH1, CKAP4, CA12, RBM47, SEPTIN11, PRKCB, DSP, HBD, MPC2,
ELN, WFDC2, GJA1, FST, LOXL1, CXCL9, EML3, POSTN, RAB38, QDPR, CEL, EPHB6, SPINT2, TM7SF2, AEBP1, H2AZ1, LSP1, GAPDH, SLC47A1, SDC1, TOX3, DACH1, NUDT1, SFN, DHCR7,
GPX1, SLC6A8, MYB, TPD52L1, SLC7A8, SERPINI1, DGKZ, HS2ST1, MMP11, MCOLN1, PYCARD, ITGAE, CILP, SKIC2, QPCT, FGFR3, KRAS, MYCL, ACOT9, IMPA2, PLA2G7, CYTIP, RPA3, TMEM126B, ALDH3A2,
HTRA1, AKAP7, CENPU, PTK2B, ATP13A3, SLC44A4, NSMF, GREM1, LRFN4, PSPH, MNS1, ACAT2, HSPA14, GRK2, GALNT3, MIOS, CLU, INSIG1, CEACAM8, GAS6, CST6, SH3BP4, SERPINF1, METRN, ANXA4,
FEN1, CHAC1, PRKACB, TPM2, RARRES2, GOLIM4, MACROH2A2, CYBB, SMAD7, EFHD2, PRPF4, NEO1, KIAA0930, UBE2M, CXADR, GSTO1, P4HTM, TESMIN, COMMD8, STK26, MAP3K5, AMDHD2, MGAM, CCR2, INPP5A,
GRAMD4, SERPINE2, ECT2, LXN, GLOD4, FARP1, SSX2IP, TMEM38B, P3H2, LSS, HLA-DPA1, XYLT1, BPI, SLC25A22, JAG1, SUB1, PFKL, NPTN, TNFAIP6, KDELR2, PAXIP1, FLOT1, CLGN, ENC1, APOC1,
LTBP2, SLCO4C1, PHYH, DNMT1, MRPL12, NINJ2, WASF1, TAGLN, HBQ1, PPP1R14B, CTBP2, TGIF1, FBLN1, IL1RN, ACP5, UGT2B17, ZDHHC4, GLO1, PRUNE1, MMP12, AKT1, SLC25A14, TCF4, RNF6, AGAP1,
TMEM14B, LIMD2, SUMO3, CTSV, RPS6KC1, SPG21, ZNF586, EMP3, PAPSS1, MYO1F, DAPK1, TCEAL9, EIF2AK2, VPREB3, LDOC1, PLAU, SLC37A4, GSTA1, GGA1, SERPINB5, ISYNA1, SUN1, HPCAL1, CKS2, PTPRD,
AHSP, RTN3, FADS1, TBX3, SLC17A3, ASB13, GCAT, FAM13A, KRT6A, CLEC7A, INTS1, BAD, DEPTOR, SREBF2, DNAAF2, NFIX, PMP22, SUV39H1, FOXM1, ACAN, BANP, KRT5, DEFA4, SDS

Link: https://ncbi.nlm.nih.gov/gene/55366
